# Pinocembrin

Organism: Homo sapiens
Source: Enrichr library LINCS L1000 Chem Pert Consensus Sigs
Set type: genes differentially expressed after treatment with a drug or compound
Resource: https://maayanlab.cloud/sigcom-lincs/#/Download

Up-regulated or higher (248):
ACAT1, ACTA2, ADD3, AGR2, AHCY, ALDH5A1, ALDH7A1, AMZ2, ANGPTL2, ANO1, APBB2, APOLD1, AREG, ARL4A, ARPP19, ASPH, AZGP1, BCL2A1, BCR, BPI, BTBD3, BZW2, CALD1, CAPN3, CD200,
CD99, CDC20, CDC25B, CDC45, CDH11, CDKN1B, CEACAM1, CEACAM6, CEACAM8, CENPU, CEP55, CHN1, CNN1, CNN3, COCH, COL10A1, COL11A1, COL1A2, COL5A2, COL6A3, COMT, COPS2, COQ8A, CRELD2, CSRP2,
CST7, CTBP2, CTPS1, CTSK, CXCL12, DCXR, DERA, DHFR, DIP2C, DKK1, DLC1, DLD, DNAJB1, DNTT, DPYSL2, DPYSL3, DUS1L, DUSP2, DYNC1I1, ECM1, ECM2, EDNRA, EFNB2, EGR3, EIF5,
ENC1, ENPP2, EPHA3, EPS8, ERAP2, ESRP1, EXPH5, FABP7, FAP, FAR2, FASTKD5, FERMT2, FHL1, FLNA, FXYD1, GAS1, GINS1, GINS2, GLIPR1, GMFG, GNAS, GPM6B, GPNMB, GPRC5A, GREM1,
GRIA2, GTF3A, GUCY1A1, HEY1, HLA-DPA1, HLA-DPB1, HLA-DRB1, HMMR, HOXB7, HPGD, HPS4, ID3, ID4, IER5, IFI44L, IFIT1, IGLL1, IL13RA2, IL20RA, IL2RG, IMPDH2, INHBA, ISLR, JAM3, JMJD6,
KANK1, KCNE4, KCNJ8, KMO, KPNA2, LAMA4, LAMB1, LDHB, LEFTY1, LGALS3, LGALS3BP, LGR5, LMCD1, LONP2, LOXL2, LTF, LY75, LYPLA1, MAP7, MCM10, MPRIP, MRPL40, MXRA7, MYB, MYBPC1,
MYLIP, MYLK, MYO5C, NEBL, NID1, NID2, NME4, NPY, NR2F1, NR4A3, NUSAP1, OAS3, OAT, PAK6, PCDH9, PCOLCE, PCOLCE2, PCSK1, PDE4B, PDGFC, PDGFD, PDGFRA, PDLIM3, PDZRN3, PIGP,
PIK3R1, PLEKHA5, PLN, PLS3, POLR2I, POSTN, POU4F1, PPARG, PPP3CA, PROM1, PRRX1, PSMB8, PSMB9, PTGER2, QDPR, RAB40B, RAMP1, RANBP9, RAPGEF2, RBMX, RCAN1, RFNG, RGS4, RHOBTB3, RIN2,
S100P, SAP30, SCRG1, SERPINF1, SFRP1, SLC2A3, SMAD1, SMAGP, SMC1A, SMTN, SNRNP25, SORBS1, SORL1, SPARC, SPOCK1, SPRY2, SRC, ST18, STUB1, TARBP1, TCF4, TCTA, TENT5A, TENT5C, TGFB1I1,
TIMM9, TIMP3, TM2D3, TMEM158, TMEM230, TMEM50B, TMX4, TOB1, TOX3, TPM2, TPM4, TPX2, TRIM2, TSPAN13, TSPYL5, TUBB6, TWIST1, UBE2G2, UBE2S, UBL3, VAV3, VPREB1, ZNF394

Down-regulated or lower (244):
BASP1, KRT16, FKBP1B, ELP1, SUSD4, MVP, IFI30, SEL1L3, NEFH, FMO3, TNFAIP1, HERPUD1, NDRG1, ZBED2, SQSTM1, CCL20, ABHD4, SNCG, NELL2, PDLIM4, KRT18, KDM5D, ATP2B1, DNAJC6, PBX3,
PLAC8, NCAM1, GAL, CRABP1, TIPARP, RRBP1, C3, CD40, EEF1A2, SERPING1, S100A7, PDZK1IP1, XK, INHBE, ST6GAL1, BLVRB, BCAM, NFE2L2, KRT13, PI3, ATF3, CYB5R1, RAB38, CLGN, KAZN,
CDH6, CAB39, ASRGL1, CDKN1A, PTPRN2, C7, SERPINB4, TNFAIP2, SPTLC1, NXN, TNFAIP3, HMOX1, RTN2, NPTX2, FCGBP, P4HTM, BHLHE41, CXADR, LAPTM4B, ACSL4, FOSB, EIF5B, SOAT1, EIF1AY, TMEM45A,
KRT6B, TXNDC9, ARL8B, CPSF1, TNFAIP8, CAPG, SLCO3A1, TMEM132A, ATP1A1, C4BPB, CASP8, MSMO1, TNFSF10, AKR1B10, IKBKE, SLPI, STMN2, CRABP2, NUPR1, SERPINB3, TMEM100, TP53, SLC22A17, ARG2, MAOA,
OSMR, AKR1C2, PPL, FOXC1, PAK1, SPOCK2, ADAMTS1, CFB, TXN, DEFB1, ITGA3, ALDH2, PRKCI, ADGRG2, PLA2G2A, LYPD1, CES2, MCTP1, SLC34A2, BRD2, S100A11, ABCC4, RPIA, KLK7, KRT14,
BEX3, SPRR2B, LPCAT4, MAMLD1, CRLF1, XPOT, UCP2, ADAMDEC1, SERPINA3, SLC7A11, ALG8, ANOS1, ASNS, TSC22D1, ACAT2, RNF167, FCER1A, NTS, AQP3, ARHGEF3, MBOAT7, CYP1B1, VAMP8, KRT23, CLDN10,
MRPS16, CACNA2D3, ABLIM1, NEDD4L, HP, CLTB, DRAM1, ATP2A2, KLK11, ST6GALNAC2, VOPP1, ASS1, MICB, VPS28, GPC3, TFPI, TNNT1, ACKR3, MTX2, NPC1, TRIM16, RPS4Y1, GSTA1, DHCR24, ICAM1,
LAMP3, MYO6, NPAS2, ITIH2, CD55, VAT1, AHNAK, SPRR1B, KRT6A, TGFA, SST, ARHGEF28, APOC1, TES, SAA4, S100A2, KLK5, CASP2, EFNA1, SLC38A1, WDR7, IL32, SCGB1A1, SQLE, ROBO1,
PLEKHO2, IL1RN, CNPY3, SPRR1A, KRT17, CASP10, ACKR1, F2RL1, LY96, AMBP, GSTM3, ST6GALNAC5, TNFSF14, CELF1, CTSC, CXCL1, GABRE, TRIM36, CREB3L2, BST2, SELENOP, AKR1C1, PSMD2, APOC2, TIMM17B,
WNT4, COX8A, EHD2, CLU, NOD2, TRMT112, MAGED2, SLIT2, CXCL6, MEIS1, MAN2A1, HAT1, REC8, AIM2, TYMP, ADAM28, EPS8L2, CCR2, KLF4
